Organism: Homo sapiens
Source: Enrichr library LINCS L1000 Chem Pert
Set type: genes differentially expressed after treatment with a drug or compound
Resource: https://clue.io/

Up-regulated or higher (16):
- ACSBG1 (acyl-CoA synthetase bubblegum family member 1)
- ADAMTS7 (ADAM metallopeptidase with thrombospondin type 1 motif 7)
- AMACR (alpha-methylacyl-CoA racemase)
- ASMT (acetylserotonin O-methyltransferase)
- ATF7IP (activating transcription factor 7 interacting protein)
- BHLHE40 (basic helix-loop-helix family member e40)
- CD84 (CD84 molecule)
- CDH2 (cadherin 2)
- DNAJC9 (DnaJ heat shock protein family (Hsp40) member C9)
- GPR161 (G protein-coupled receptor 161)
- HEMK1 (HemK methyltransferase 1, mitochondrial release factors N(5)-glutamine)
- ME2 (malic enzyme 2)
- NOTCH1 (notch receptor 1)
- NTRK2 (neurotrophic receptor tyrosine kinase 2)
- TRAPPC6A (trafficking protein particle complex subunit 6A)
- UBE2J1 (ubiquitin conjugating enzyme E2 J1)

Down-regulated or lower (11):
- ABHD6 (abhydrolase domain containing 6, acylglycerol lipase)
- BBS4 (Bardet-Biedl syndrome 4)
- BEX4 (brain expressed X-linked 4)
- CDKN2D (cyclin dependent kinase inhibitor 2D)
- DDB2 (damage specific DNA binding protein 2)
- DTNA (dystrobrevin alpha)
- EID1 (EP300 interacting inhibitor of differentiation 1)
- HAVCR1 (hepatitis A virus cellular receptor 1)
- HTR3A (5-hydroxytryptamine receptor 3A)
- PPARG (peroxisome proliferator activated receptor gamma)
- SYNRG (synergin gamma)

Gene list: CPC020 VCAP 24H-s(-)-timolol-10.0
